Set: pheneticillin-5763
Species: Homo sapiens
Database: Harmonizome dataset CMAP Signatures of Differentially Expressed Genes for Small Molecules
Set type: small molecule perturbation
Association: gene-small molecule associations by differential expression of gene following small molecule perturbation
Measurement: gene expression by microarray

Increased expression (99):
OR2F1, SLC68A1, DNAL4, ARTN, DVL2, CEP41, SIRT5, UBE2I, RBM48, CCPG1, ABCD4, DLGAP2, IMPG2, RAB26, CAMK2B, WHRN, BTN3A2, ATP9A, NAV3, FOXG1, TAGLN3, SLC17A7, IDI2-AS1, ABCC3, ZER1,
INO80B, MAP2K5, ALDH1B1, TMPRSS3, PHF14, DENND4A, CDKN1C, NPRL2, C2CD2L, GAST, ITIH2, USP27X, SARS2, MIR9-1HG, ZSCAN32, STUM, ZNF771, TIMELESS, PCDHA9, FRY, GBP2, POU2F2, CLCA2, SPHK2, CREB3L1,
CCL27, MUC4, STAT5B, IFI44L, ABHD8, NRXN2, GREB1L, ZNF528, SMPD2, PTPRN2, CSE1L, SCN3B, LMO2, SYNDIG1, SLC7A8, TJP3, VGLL3, GRTP1, SHMT1, LIN7B, PDLIM5, GSTT2, KCTD14, PLA2R1, ZNF749,
MRC2, SYCP2, NRG2, PLIN2, CALB2, KCNJ5, CYP2B6, ARSA, SEMA7A, APBB1, ATAD5, EGR1, SEMA3B, MAPK10, RPRM, KLF15, AMPD3, CHRNB1, PTPN2, TPMT, GALNT14, GAL, QPCTL, DGCR2

Decreased expression (98):
- A1CF (APOBEC1 complementation factor)
- ADAP2 (ArfGAP with dual PH domains 2)
- ANKZF1 (ankyrin repeat and zinc finger peptidyl tRNA hydrolase 1)
- ANXA2P1 (annexin A2 pseudogene 1)
- ARHGAP24 (Rho GTPase activating protein 24)
- CA8 (carbonic anhydrase 8 (inactive))
- CACNG1 (calcium voltage-gated channel auxiliary subunit gamma 1)
- CCDC186 (coiled-coil domain containing 186)
- CCDC9 (coiled-coil domain containing 9)
- CHRNA10 (cholinergic receptor nicotinic alpha 10 subunit)
- CNGB3 (cyclic nucleotide gated channel subunit beta 3)
- CRLF1 (cytokine receptor like factor 1)
- CYP2B7P (cytochrome P450 family 2 subfamily B member 7, pseudogene)
- CYP2J2 (cytochrome P450 family 2 subfamily J member 2)
- CYP39A1 (cytochrome P450 family 39 subfamily A member 1)
- DDN (dendrin)
- DPF3 (double PHD fingers 3)
- DRP2 (dystrophin related protein 2)
- DSPP (dentin sialophosphoprotein)
- EHMT1 (euchromatic histone lysine methyltransferase 1)
- ERN2 (endoplasmic reticulum to nucleus signaling 2)
- FAM184A (family with sequence similarity 184 member A)
- FGL1 (fibrinogen like 1)
- FOXN2 (forkhead box N2)
- FUT1 (fucosyltransferase 1 (H blood group))
- GDAP1 (ganglioside induced differentiation associated protein 1)
- GIT1 (GIT ArfGAP 1)
- GJA9 (gap junction protein alpha 9)
- GLB1L2 (galactosidase beta 1 like 2)
- GNB1L (G protein subunit beta 1 like)
- GRB7 (growth factor receptor bound protein 7)
- HDAC5 (histone deacetylase 5)
- HLA-DPB1 (major histocompatibility complex, class II, DP beta 1)
- HLA-DQB2 (major histocompatibility complex, class II, DQ beta 2)
- IFNA14 (interferon alpha 14)
- KLRG1 (killer cell lectin like receptor G1)
- KRT9 (keratin 9)
- LIFR (LIF receptor subunit alpha)
- LIPG (lipase G, endothelial type)
- LOC100127972
- LOC202181
- LOC729164
- LRRC17 (leucine rich repeat containing 17)
- MAGEA5P (MAGE family member A5, pseudogene)
- MAGEB2 (MAGE family member B2)
- MAP2 (microtubule associated protein 2)
- MAST3 (microtubule associated serine/threonine kinase 3)
- MBL1P (mannose binding lectin 1, pseudogene)
- METTL25B (methyltransferase like 25B)
- MFSD6 (major facilitator superfamily domain containing 6)
- MICOS10P1 (MICOS10 pseudogene 1)
- MILR1 (mast cell immunoglobulin like receptor 1)
- MPI (mannose phosphate isomerase)
- MRAS (muscle RAS oncogene homolog)
- MTA2 (metastasis associated 1 family member 2)
- MYOZ3 (myozenin 3)
- NDP (norrin cystine knot growth factor NDP)
- NECAB3 (N-terminal EF-hand calcium binding protein 3)
- NFKBIL1 (NFKB inhibitor like 1)
- NKX3-2 (NK3 homeobox 2)
- NME5 (NME/NM23 family member 5)
- NOL10 (nucleolar protein 10)
- NPHS2 (NPHS2 stomatin family member, podocin)
- NPM3 (nucleophosmin/nucleoplasmin 3)
- PER3 (period circadian regulator 3)
- PLCB3 (phospholipase C beta 3)
- POM121 (POM121 transmembrane nucleoporin)
- PPP1R3C (protein phosphatase 1 regulatory subunit 3C)
- PTGS2 (prostaglandin-endoperoxide synthase 2)
- RAC3 (Rac family small GTPase 3)
- RNF122 (ring finger protein 122)
- SALL1 (spalt like transcription factor 1)
- SAMD9 (sterile alpha motif domain containing 9)
- SCG2 (secretogranin II)
- SCN10A (sodium voltage-gated channel alpha subunit 10)
- SCN9A (sodium voltage-gated channel alpha subunit 9)
- SEMA4D (semaphorin 4D)
- SLC5A2 (solute carrier family 5 member 2)
- SREK1IP1 (SREK1 interacting protein 1)
- SUGCT (succinyl-CoA:glutarate-CoA transferase)
- SULT4A1 (sulfotransferase family 4A member 1)
- TEDC2 (tubulin epsilon and delta complex 2)
- TENM1 (teneurin transmembrane protein 1)
- TIGD6 (tigger transposable element derived 6)
- TMEM53 (transmembrane protein 53)
- TRIM25 (tripartite motif containing 25)
- TRMT2A (tRNA methyltransferase 2A)
- TUBA3C (tubulin alpha 3c)
- TUT1 (terminal uridylyl transferase 1, U6 snRNA-specific)
- UNC119 (unc-119 lipid binding chaperone)
- ZNF10 (zinc finger protein 10)
- ZNF222 (zinc finger protein 222)
- ZNF276 (zinc finger protein 276)
- ZNF358 (zinc finger protein 358)
- ZNF415 (zinc finger protein 415)
- ZNF480 (zinc finger protein 480)
- ZNF701 (zinc finger protein 701)
- ZNF747 (zinc finger protein 747)
